# GSE241862 0 V 3 CABOZANTINIB MOUSE

Organism: Mus musculus
Source: Enrichr library RummaGEO DrugPerturbations 2025
Set type: genes differentially expressed after treatment with a drug or compound
Resource: https://rummageo.com/

Up-regulated or higher (35):
- Abra (actin-binding Rho activating protein)
- Hspb2 (heat shock protein family B (small) member 2)
- Fmod (fibromodulin)
- Penk (preproenkephalin)
- Smco1 (single-pass membrane protein with coiled-coil domains 1)
- Cobl (cordon-bleu WH2 repeat)
- Tgm2 (transglutaminase 2, C polypeptide)
- Rapsn (receptor-associated protein of the synapse)
- Asb14 (ankyrin repeat and SOCS box-containing 14)
- Kcnq5 (potassium voltage-gated channel, subfamily Q, member 5)
- Kcnb1 (potassium voltage gated channel, Shab-related subfamily, member 1)
- Neurl1a (neuralized E3 ubiquitin protein ligase 1A)
- Myoz1 (myozenin 1)
- Sox6 (SRY (sex determining region Y)-box 6)
- Fbxo40 (F-box protein 40)
- Gda (guanine deaminase)
- Asb15 (ankyrin repeat and SOCS box-containing 15)
- Otud7b (OTU domain containing 7B)
- Prg4 (proteoglycan 4 (megakaryocyte stimulating factor, articular superficial zone protein))
- Trim33 (tripartite motif-containing 33)
- Spg11 (SPG11, spatacsin vesicle trafficking associated)
- Iqce (IQ motif containing E)
- Ip6k3 (inositol hexaphosphate kinase 3)
- Stk36 (serine/threonine kinase 36)
- Pappa (pregnancy-associated plasma protein A)
- Kif1b (kinesin family member 1B)
- Itgam (integrin alpha M)
- Synpo2 (synaptopodin 2)
- Fgf16 (fibroblast growth factor 16)
- Otp (orthopedia homeobox)
- Fmo2 (flavin containing monooxygenase 2)
- Fbxo32 (F-box protein 32)
- Asb16 (ankyrin repeat and SOCS box-containing 16)
- Ampd3 (adenosine monophosphate deaminase 3)
- Coq8a (coenzyme Q8A)

Down-regulated or lower (48):
She Spink5 Esm1 Med30 Rapgef5 Gtf2a1l Skap1 Fscn1 Atp5pf Gimap1 Cfap47 Cxcr5 Or51g1 Tbc1d4 Mcm7 Nid2 Cd5 Nherf2 Itgad Kcnn4 Capsl Fbxo16 Lrrc36 Efs Wscd1
Fyn Slc34a2 Gpx7 Dll4 Nefm Kel Atp6v1c2 Trp53i11 Gfer Bcl11b Gtf2h4 Zbtb32 Mrps18c Amacr Tox2 Izumo1r Efcab3 Gpihbp1 Uhrf1 Cd3e Ednrb Rnaseh2c Ephb1

Study: GSE241862
